Genes Up-Regulated In Ciliated Ependymal Cells Of R6/2 Vs WT PMID32681824
Mus musculus, Enrichr library HDSigDB Mouse 2021

Study: PMID:32681824
Set type: gene signatures collected for Huntington's disease research
Resource: https://www.hdinhd.org/

Genes (142):
Macrod2, Epha4, Scaper, Gria2, Lrrc7, Pcca, Adgrl3, Slit2, Gria4, Lrrtm4, Ptprd, Pde4d, Luzp2, Dennd4a, Kansl1, Phlpp1, Cpeb3, Fbxl17, Sgcz, Cfap54, Robo1, Rapgef2, Pcdh7, Lingo2, Cdh2,
Nrxn1, Fxr1, Meis2, Npepps, Gabrb1, Cadm1, Grm7, Huwe1, Diaph2, Dnm3, Ogt, Ncam2, Desi2, Ep300, Faf1, Edil3, Atp1b1, Kcnd2, Naaladl2, Chd9, Lsamp, Hspa8, Dock4, Mgat4c, Pnisr,
Limch1, Magi2, Fbxl7, Ssh2, Srpk2, Esrrg, Tra2a, Dmxl1, Serinc1, Tenm2, Plxdc2, Chuk, Papola, Arhgap32, Syt1, Celf2, Srsf5, Ttr, Adgrv1, Lrrc4c, Spata17, Nipbl, Rtn1, Tanc2, Tnik,
Nrg3, Grid2, Baz2b, Mdga2, Gpc6, Slc35f1, Nr6a1, Rsrp1, Ddx5, Lrfn5, Pum1, Sf3b1, Camk2d, Glis3, Fgf14, Tcf4, Pclo, Gulp1, Itch, Snap25, Ctnna2, Kmt2e, Frmd3, Braf, Nfat5,
Adgrb3, Plcd4, Nrf1, Xkr4, Luzp1, Erbb4, Slc25a21, Negr1, Trip12, Mboat2, Mbd5, Dock7, Chd2, Gpm6a, Strn3, Cp, Lrp1b, Mid1, Cntnap2, Grik2, Crim1, Enpp2, Galnt13, Plce1, Cdc42bpa,
Arl15, Dnah6, Dach2, Spag16, Btrc, Ddx17, Pafah1b1, Pcdh9, Pdlim5, Dcc, Nkain2, Dlg2, Ube3a, Scg5, Ttc14, Fus, Cadm2
